Organism: Homo sapiens
Source: CM4AI KOLF21J CRISPRi Gene Perturbation Atlas, Harmonizome

Up-regulated genes (227):
KALRN, ICAM5, SGO2, SPINK14, MYOZ2, C4BPA, EFR3A, KRTAP5-11, PTGIR, FLI1, DCAF8L2, SERPINB4, MR1, SLC25A11, CCR6, SLC17A7, TAFA3, PAM16, IL9R, PLK1, SUSD2, IGIP, CACNA2D4, KCNE4, CLDN1,
YIPF5, CTRC, PNMA5, TLR1, NCF1, KLF13, APOD, SCGN, TSPAN19, KCTD18, CALHM5, RTN1, UBE2W, DAW1, RPL34, LTBP2, BOLL, EVI5L, GFI1, AXDND1, HMGCS2, SPI1, INHBA, MINDY4B, FOXA2,
C7orf57, LGALS14, TMEM182, IL5, ELSPBP1, CRYGA, GIPC3, TPPP, TEX53, LGALS9, LRRC24, NPIPA8, AKNAD1, EFNA2, PPDPFL, CA5A, SFTA2, OR5P3, FGL2, SPHKAP, GSTM5, LDHC, FGF9, ARL14EPL, ANO3,
LY6G6D, SMARCA5, PDE5A, SH3BP4, CTAGE1, ZNF132, GPRC5D, TNIP3, PRRX1, MAT1A, CTRB1, CBR4, RNASE9, PPP1R3G, SHISA3, INSL3, LIM2, NANS, AGT, SPACDR, HAL, MLIP, RFPL2, APBA3, TRPM1,
GJA4, ITCH, GPR35, ELOA2, P2RY8, KCNG2, ITIH4, GPR61, NKIRAS1, BMP5, CFAP157, WNT16, TPTE, HSPA4L, SLC7A13, DKK1, C8orf90, EFR3B, AVPR1B, GOLGA7B, PCDHA7, PIWIL1, G2E3, ZMYM4, GGT6,
SUPT16H, TAF7L, F11, KLK4, CCDC120, IZUMO3, MTNR1B, NR2F1, CTAGE9, BCL2L15, ETNK1, GCNT3, ZNF98, SLC15A5, POU3F2, PLGLB2, LRIT3, SPAG6, GDF9, GPT, OOSP1, SCTR, SLC4A1, CRLS1, NR2F6,
CIMAP1B, CDK2AP2, FAAH, C1QTNF9, CPLX1, RANBP3L, SLC51B, DALRD3, SLC6A1, PJA1, DPY19L1, WDFY3, OPTC, ISG15, PXT1, RIIAD1, NCBP2L, TTC24, INSL6, ARNT2, CRTAM, BPIFB1, FOXJ1, TMIGD3, TMPRSS7,
SLC9B1, C1orf105, HAVCR1, RPLP2, OR2AG1, SSR3, ABCC9, NPSR1, CPB1, CDKN2B, PBX4, H2AC19, PAX8, KATNB1, NPFF, NEDD4L, S100Z, OR10R2, FAM221B, BTG4, INHBC, CHRDL2, ABI3BP, VSIG1, ALPG,
MSX1, LIX1, GRIN3B, ALOX15B, GUCY2F, ATP6V1C2, MPV17, EIF4E2, SCN7A, HMX1, IGF1, ASPDH, TOP1, DHX16, ZBTB8B, NYAP2, IGFL2, ZNF490, RXFP2, LACTB, AMDHD1, NMUR2, COL11A2, PGGHG, RAB18,
NXT1, TMEM132C

Silenced gene: PARP3
